CPC008 A375 6H-mls-0391005-10.0
Homo sapiens, Enrichr library LINCS L1000 Chem Pert

Set type: genes differentially expressed after treatment with a drug or compound
Resource: https://clue.io/

Up-regulated or higher (18):
- KLK13 (kallikrein related peptidase 13)
- SYK (spleen associated tyrosine kinase)
- CASQ1 (calsequestrin 1)
- DHRS7 (dehydrogenase/reductase 7)
- ARID5B (AT-rich interaction domain 5B)
- COPS8 (COP9 signalosome subunit 8)
- CLDN7 (claudin 7)
- XBP1 (X-box binding protein 1)
- AGPAT1 (1-acylglycerol-3-phosphate O-acyltransferase 1)
- RBMS1 (RNA binding motif single stranded interacting protein 1)
- CERS4 (ceramide synthase 4)
- ARRB2 (arrestin beta 2)
- AKR1C3 (aldo-keto reductase family 1 member C3)
- FGA (fibrinogen alpha chain)
- BCR (BCR activator of RhoGEF and GTPase)
- ARHGAP28 (Rho GTPase activating protein 28)
- TBC1D1 (TBC1 domain family member 1)
- IDUA (alpha-L-iduronidase)

Down-regulated or lower (21):
ITGA2B, CSHL1, CDKL3, APLNR, NR0B2, P2RY2, WDR83OS, BLNK, CAD, HESX1, NR0B1, ACSBG1, SNHG20, BLOC1S1, CYLD, APOE, BICD2, BDH2, ADH5, KPNA6, CACYBP
